Organism: Homo sapiens
Source: Enrichr library LINCS L1000 Chem Pert Consensus Sigs
Set type: genes differentially expressed after treatment with a drug or compound
Resource: https://maayanlab.cloud/sigcom-lincs/#/Download

Up-regulated or higher (245):
NNMT STAR LSS TBC1D4 IL33R DNM1L TNFAIP2 SHB GJA1 POLR2L TYMS PRSS21 ANXA2 TIMELESS PPP2R3A S100A10 FLOT1 CXCL2 RNASE2 ATP1A1 IGFBP4 IGSF3 PMEL RFTN1 HMGCS1
FGG CALML5 ADCY6 NPY MB IGLL1 SLC1A1 SQLE DBI COMT TMEM164 FLG GALNT14 TGM1 LDOC1 FADS1 PARVB ABLIM1 KRT15 DPP4 PLA2G4A CHL1 CST6 RALB SNRPB
SGK1 SERPINB4 BBOX1 CYP17A1 PAFAH1B1 CRIP1 WT1 NDRG4 CHI3L1 MMP2 SOBP NEDD4 CYP11A1 CD46 KLHDC3 HLA-B FAM171A1 ORC1 APOA1 AZGP1 NSFL1C NPIPA1 GLO1 ADGRL2 GOLM1
FSCN1 TUBB3 TUBG1 PPL GSTA1 GMPR KIF5C MMRN1 CCK ASAP3 MDN1 SCGB1D2 HDC TRIB2 TAL1 SERPINE2 PDE4B TTN ACVR1B ANPEP TCF3 PLEKHM1 TNFSF10 IDI1 GALNT1
SMAD1 ZDHHC6 PKM CST3 REXO2 TOP2A CLTC APOB DPEP1 CALR GLS LDLR TUBB4B CD79B CAPN2 CLU TMEM267 TM4SF1 KCNN4 CTNND1 RHOBTB1 RAB5IF TBC1D9 DAPK1 TNFRSF11B
COG7 SOX11 CD40 DEPP1 MEX3D APOC3 ACACA KAZN CDK6 B4GALT5 NFATC3 FDPS TSPAN8 MAMLD1 COLEC12 HPGD PRG2 DHCR24 TMSB15A LRP8 CYP51A1 IFRD2 CLCN3 CRCT1 RPL10
LRRC8B PEG10 MSL1 DCT GABRE ROBO1 DGKD SLC16A1 NPEPL1 CNN3 NPIPB3 IFNGR2 CTSA VASH1 ADIPOR2 GPD1L PALMD MFAP2 CENPF NXF3 DYNC1H1 CSF2RB SLC7A8 EMP3 ARHGEF28
ESPL1 MYBPC1 GNG11 SNCAIP GSTA4 FZD4 AFP PPP1R3C E2F2 PRP4K PSMB3 FSTL1 AKR1B10 PLAGL2 FNBP1L MSMO1 NKTR UBR4 PIP4K2B MBOAT2 SCEL SGCE FCER1A TGM2 KLK5
CYBRD1 GAS1 FN1 RANBP1 LASP1 ABCF1 MAGEA3 RBP1 PCNA ABCC4 FADS2 CPE FMO5 ATRN ACLY GRWD1 LYPD1 RPN2 THAP11 PTX3 TUFM NAGPA AGAP1 PEPD MAGEA6
GALNT10 VPREB3 CD164 COG2 TYRP1 PCLAF AKR1B1 MDFIC CYB561 TFRC VCAM1 RESF1 IDH1 HLA-C SOX9 DNAJA3 DLK1 SF3B1 DOK5 COCH

Down-regulated or lower (245):
ABCG1, ACTA2, ACTG2, ADH1B, ADM, APOD, AREG, ARMCX3, ASPN, ASS1, ATF3, ATG3, ATP6V1D, AZIN1, BAG2, BCAS1, BCAS2, BRD2, C3AR1, CA2, CALB1, CALCOCO2, CAV2, CCDC47, CCNB1IP1,
CD14, CDH1, CFD, CFH, CHCHD7, CLDN7, CLIC4, CNIH4, CNN1, COL14A1, COL15A1, COL17A1, COL4A6, COL6A2, CPM, CRISPLD2, CSGALNACT2, CSRP2, CSTA, CTH, CTSK, CXCL12, CYBA, CYTIP, DCN,
DDIT3, DDIT4, DKK3, DLD, ECM2, EDNRA, EPCAM, EPHA3, ERAP2, ERP44, ESRP1, EVI2A, FBLN1, FBLN5, FERMT2, FGF13, FILIP1L, FNBP1, FOS, FOXF2, FXR1, FXYD1, FYB1, GADD45B, GEM,
GMFG, GPM6A, GPM6B, GPX2, GREM1, GSTO1, GYG1, HGD, HIRA, HTATIP2, IFI6, IFIT1, IFIT2, IGF1, IGFBP5, INAVA, ING3, INSR, ISG20, ITGA8, ITGB4, ITIH5, ITM2A, ITM2C, JAG1,
KANK2, KCND3, KLF5, KLF9, KLHL21, KLHL24, KRT14, KRT17, KYAT3, LAMC2, LCN2, LCP2, LEFTY1, LITAF, LMOD1, LPXN, LRRFIP1, LSR, LYN, MAN1C1, MAP7, MARCKS, MBP, METRN, MFHAS1,
MGLL, MITF, MMP7, MNAT1, MPC1, MT1X, MYH11, MYLK, NMRK1, NRN1, NSA2, NTRK2, NVL, OARD1, OGN, OLFM4, OSR2, PAK1, PALLD, PARP8, PCDH9, PCP4, PERP, PFKFB3, PHLDA1,
PHLDA3, PID1, PIK3R1, PJA2, PLEKHB1, PLN, PLPP1, PLPP3, PLXDC1, PNMA8A, POLR1D, PTCH1, PTGDS, PTHLH, PTN, PTP4A1, RAB25, RABGAP1L, RAD23B, RAMP1, RBM15, RBM34, RBMX2, RBPJ, RCAN1,
RCAN2, RETREG1, RGS10, RNASET2, RNF167, RWDD1, S100P, SAP18, SAT1, SCD5, SCG5, SDC2, SDS, SEC11A, SEC62, SERINC5, SERPINB5, SFN, SFRP4, SLA, SLC39A4, SLPI, SMPDL3A, SMTN, SNAI2,
SNW1, SORBS1, SORL1, SPARCL1, SPINK1, SQOR, STC1, STIMATE, STK10, TAGLN, TAX1BP3, TBX2, TCN1, TENT5A, TENT5C, TESC, TFF3, TGFB3, THBS1, TIMM9, TJP2, TKT, TLR4, TM9SF3, TMEM176B,
TMEM47, TOB1, TPBG, TRIM2, TSC22D2, TSPYL5, TUT7, TXNIP, UCP2, UGT2B15, UGT8, UPP1, UQCRH, WDR45, WFDC1, WFDC2, ZFAND1, ZNF165, ZNF277, ZNHIT1

Gene set: Bemesetron
